crizotinib_NCI-H2030
Homo sapiens, Harmonizome dataset Tahoe Therapeutics Tahoe 100M Perturbation Atlas

crizotinib perturbation in NCI-H2030 cell line (Tahoe Therapeutics)

Set type: drug perturbation
Association: gene-drug perturbation associations by differential expression of gene following drug perturbation
Measurement: gene expression by RNA-seq

Increased expression (100):
ZFAND3, RPS4Y1, PTK2, NPM1, DENND4A, USP3, FAM168A, TXNRD1, DSCAM, MKLN1, NAMPT, WDR43, KDM3A, RPL4, YWHAE, ASPH, ZNF292, OSBPL9, MARCHF6, CAMTA1, RBM39, SPAG9, PSMD14, DYRK1A, CYRIB,
PPP2R2A, UBR5, SCD, PPP1R15A, OLA1, HSPA8, BTAF1, MTMR3, TFG, CALM2, HNRNPU, JAK1, ANKRD11, BIRC2, BCLAF1, MACF1, SEMA3C, CXCL8, DDX5, RPL14, AFF4, FXR1, RTN4, GNAI3, RPS12,
CTNNB1, RPS2, NUDT21, PRPF40A, GULP1, EIF4A3, AKAP13, RBM33, RYBP, SMG7, EIF3H, CYTH1, KPNA1, TRA2A, RAD21, MAPK8, MAP4K5, YAP1, IST1, PPME1, SF3B2, APP, HIF1A, IFRD1, NCKAP1,
USP15, SMAP1, NFAT5, SYNCRIP, ATP6V1H, RB1CC1, KMT2E, WIPF2, ZEB1, MYL6, HBP1, EWSR1, NEK7, ABTB2, TMSB4X, PUM2, SMAD2, RBM8A, PTP4A2, RBPJ, CFLAR, RHEB, HNRNPA2B1, YBX3, RASAL2

Decreased expression (100):
GAPDH, MT2A, HSP90AA1, FTL, VIM, TMSB10, POTEF, PABPC1, GPRC5A, CMIP, AKAP12, PFN1, ACTG1, RPLP0, PDIA3, CITED2, THSD4, STC1, HSP90B1, EGR1, IGF2, PYGL, P4HB, PITPNC1, DOCK4,
HMGA1, IGFBP3, LDHA, FTH1, RPLP1, VDAC1, PKM, TM4SF1, S100A6, MAP1LC3B, PLOD2, PHLDA1, BASP1, FLNB, PSMA7, WWOX, ERBIN, EIF1, LGALS1, PARD3, TPI1, DOCK5, MTHFD1L, KIF5B, COXFA4L3,
RPL19, HSPA5, CALM1, IL6, FMNL2, DYNC1H1, TAGLN2, PLS3, ACTN1, S100A11, LANCL1, UBC, NUCKS1, IMMP2L, RPS5, YWHAB, FNDC3B, EGFR, MCL1, PRKDC, SHANK2, PPDPF, PPP3CA, UAP1, BICC1,
FGB, PDE4D, LDHB, LMAN1, AP2B1, S100A10, TOP2A, PTMA, TBC1D8, IGFBP4, LOC102724023, RPS15, RPS19, PDIA6, TMEM87A, RPS6, DDX24, MARCHF4, RPL8, SAMD4A, YY1, RAD51B, FGG, ERO1A, BIRC3
